Organism: Homo sapiens
Source: KnockTF
Method: differential expression after knockdown or knockout of a transcription factor or cofactor; direction is not given

Most changed genes, in the source's order (500):
KRT78, DPP6, GRIK3, MOG, LILRB1, B3GALT5, STOX2, DPYSL5, CHRNA3, PADI1, NOS1, PODN, CD300LG, PRELP, SIDT1, SCNN1B, KCNQ2, AP1M2, CALCRL, LILRB4, GOLGA6A, KCNH6, SRL, FAT3, WBP2NL,
PROM2, GGTLC2, DTX1, TBC1D9, SLC47A1, EGFR, ISM2, OR11A1, SEZ6, PRKG1, CNTNAP3, PARVG, ADAM12, HUNK, ABCG5, ABCG4, SEPTIN4, TNS4, TAGAP, ITIH3, TMC1, KCNC2, ADCY2, DOCK1, KLK5,
ATP6V1G2, ITK, FCAR, OR2A12, KLK9, TAF1L, ZHX2, RGS6, TRIM31, MPPED2, CHIT1, FLI1, TNC, RSPH10B, CD6, CD34, RUFY4, FLG, NHERF4, VCAN, MRO, ZMAT4, MUC6, ESR1, PAQR5,
ROBO4, LPAR6, LPP, GRM4, MTUS1, PRDM5, TMEM174, EMX2OS, ABCC8, RASGRF1, OR2T12, KLK3, EFNA5, GDNF, SAG, CNTN2, PSD3, COX6B2, PPEF2, FCAMR, CHRFAM7A, ITPK1-AS1, OR2V2, MYO5C, SLC35F1,
SPSB4, IL22RA1, SIRPB2, RIMBP2, BARX2, KRTAP11-1, ZNF462, SLC22A6, LGI3, CNDP1, C4BPA, COL27A1, PAG1, JPH2, MARCHF10, DDX25, LOC339803, KCNIP3, TFEC, CLEC5A, OR1A1, OR10P1, GPR148, PRTG, PDE6A,
FAM149A, NECAB2, RHCG, ETV3L, CHRNA4, OR1K1, PADI3, RBFOX1, CRX, DNAH9, CGNL1, INMT, OR4D11, ATP1A2, CIROZ, RDH8, LIN7A, BDKRB2, NLRP3, WDR87, DNAH2, LMO3, DPYSL3, UMODL1, UPK2,
CDH6, GLDC, SLC25A27, WFDC1, RGS8, CCDC40, LOC284632, RIMS4, C10orf67, HLA-G, CXCR1, NAALADL2, ATP10B, ZNF831, SHE, LRRC15, RIMKLA, CLDN19, WWC1, LEP, ZNF423, NR5A2, PAX5, OR4D9, ACAN,
ALOXE3, KRT19P2, SLC12A3, MIXL1, SORBS2, DSG3, SMCR5, KCNJ18, OPN1SW, MBP, ALDH3B2, LAMA3, SLC24A4, CTAG1B, RAX, ANKK1, CNTN5, KRTAP10-10, AZGP1, PRMT8, PDE1A, OR10H1, C1QC, CADPS, GRIN2A,
GPX2, VRTN, PCBP3, CACNA1D, SFTPB, GNLY, HPGDS, FMO1, SLC22A7, CACNA1A, CDH3, SLC22A11, ARSI, TUBA3E, SLC1A3, B3GAT1, LMX1B, TMEM132C, SLC36A2, COL4A1, ELN, IGFBP2, SEMA5B, RAB36, SLC15A1,
PTPRZ1, RAPGEF4, SACK1C, NPTX2, KLKP1, SLC4A4, SIRPB1, FSCN3, MATN3, OR8G1, GOLGA6B, FCN3, SLC13A5, LCT, ENPP7, KRTAP5-8, CLMB, COL20A1, WDR38, CELA3A, GALNT17, FA2H, DMP1, TDRD10, HTR3A,
KRTAP6-3, C3orf70, KRTAP5-3, MALL, SMO, FBXO40, DBIL5P2, CSMD2, LENEP, ZBP1, EPHA1, LOC100240735, KIR3DX1, KLRD1, L3MBTL4, CCDC190, EFEMP1, EDN2, KIF6, PTPN3, C1orf115, MEGF11, MYOC, CDYL2, CYP2B6,
F2, KANK4, ALS2CL, NLRP12, RFX4, AMOT, HMGA2, HTR1D, SCN1A, ONECUT1, PSMB11, MYOM3, AGXT, UBL4B, TNFRSF25, SLC34A1, NR1I2, ZFP3, IL27, ALDH8A1, FUT6, FAM153A, GRM1, HOXD3, FXYD6,
C8orf74, PRG4, OR7G2, OR6S1, SLC6A10P, C16orf90, KRT75, FLJ42393, SPP1, FAM131B, FHL1, MDGA1, SEC14L3, LILRB5, CRHR2, DBH, ST6GAL2, STXBP5L, EPS8, PART1, GAS2L2, NKAIN1, CCL22, MYT1L, OR7G3,
ECE2, OR7D4, DLGAP2, ELF5, CLNK, MBD3L2, CPLX3, SIPA1L2, VSX2, GRIK2, VAT1L, CYP4F8, CSH2, ADRA2B, PLA2G2F, HAP1, DZIP1, ABCA4, SGSM1, CX3CL1, ZMYND15, UNC80, PLAC8, CRHR1, RPLP0P2,
TFPI2, CACNG4, PRICKLE2, BEND4, GPR32, SLC30A2, ADCYAP1R1, GPA33, TMPRSS3, SPNS3, IHO1, RGPD8, RET, GSDMA, OR4D10, KIAA1755, HKDC1, OGFRL1, STEAP4, ACRV1, ZNF385B, OR10H5, OR51G2, POTEC, AADACL3,
TGM4, LPO, CA7, DOCK5, ACTN3, FRMPD1, SCN2B, ZNF471, CAPN11, SDK1, PLA2G2D, SLC4A9, SLC22A14, PCDH11X, LSAMP, FAT4, APOC2, COL4A6, PIK3R5, TMPRSS6, FBLN7, CRISPLD2, TNR, PLA2G4D, GRM7,
PMCH, OR56A5, CHRNG, CREB3L3, ANK2, GLB1L3, PRODH, EPX, DLX6, MSH4, NOVA1, FAM47A, PIK3R6, GRM2, TIAM1, ACSM2A, JAG1, CYP8B1, PLXNA4, APOA2, LAX1, SYCP3, GREB1L, RHO, CAV3,
MMP10, ODF4, NPAS2, INPP4B, KRT9, NLRP8, GBX1, SLC6A4, GARIN3, ADAM28, SLC22A2, SLC38A11, CHRND, HRH2, KCNJ10, HTR3E, C9orf153, LGALS9C, ARRDC5, FER1L4, SPATA31J1, SLC14A2, SLC7A9, RBP3, KCNE1,
FBXW10B, CYP1A2, BEAN1, FAM47B, KLF17, ACSS3, ITGA11, UMOD, ANTXRL, C2orf72, SLA2, RAET1K, MARVELD3, CRNN, CMTM5, CPN2, UPB1, SIGLEC1, IRAK3, TTLL9, SLC5A10, B3GNT7, SHROOM4, SAMD12, FER1L5,
TYROBP, TIMP2, SLC1A6, NWD1, COL16A1, F8A2, PGLYRP2, SLC1A2, MYADML, OR2Z1, OR10J3, ANKS1B, CCKBR, ADAMTS8, LRRC4C, SYT8, LILRP2, NPR1, CPA4, TMEM130, SNRPN, SFRP2, AJAP1, GJA5, PSG6

Perturbed factor: NFE2L1 (DataSet_02_032)
